Organism: Homo sapiens
Source: Enrichr library LINCS L1000 Chem Pert
Set type: genes differentially expressed after treatment with a drug or compound
Resource: https://clue.io/

Up-regulated or higher (49):
- ALOX5AP (arachidonate 5-lipoxygenase activating protein)
- BEX1 (brain expressed X-linked 1)
- BPHL (biphenyl hydrolase like)
- BPIFA1 (BPI fold containing family A member 1)
- CA1 (carbonic anhydrase 1)
- CACNA2D2 (calcium voltage-gated channel auxiliary subunit alpha2delta 2)
- CEACAM5 (CEA cell adhesion molecule 5)
- CES1 (carboxylesterase 1)
- CHI3L1 (chitinase 3 like 1)
- CKB (creatine kinase B)
- COLEC12 (collectin subfamily member 12)
- CPM (carboxypeptidase M)
- CXCL8 (C-X-C motif chemokine ligand 8)
- CYP2B7P (cytochrome P450 family 2 subfamily B member 7, pseudogene)
- DNAJC12 (DnaJ heat shock protein family (Hsp40) member C12)
- ELANE (elastase, neutrophil expressed)
- ERBB2 (erb-b2 receptor tyrosine kinase 2)
- FBP1 (fructose-bisphosphatase 1)
- FZD2 (frizzled class receptor 2)
- GATA6 (GATA binding protein 6)
- GSTA4 (glutathione S-transferase alpha 4)
- HERPUD1 (homocysteine inducible ER protein with ubiquitin like domain 1)
- IFI6 (interferon alpha inducible protein 6)
- IFIT1 (interferon induced protein with tetratricopeptide repeats 1)
- ISG15 (ISG15 ubiquitin like modifier)
- LAPTM5 (lysosomal protein transmembrane 5)
- LCN2 (lipocalin 2)
- MMP12 (matrix metallopeptidase 12)
- MXI1 (MAX interactor 1, dimerization protein)
- OLFM4 (olfactomedin 4)
- PAPSS2 (3'-phosphoadenosine 5'-phosphosulfate synthase 2)
- PCP4 (Purkinje cell protein 4)
- PLAC8 (placenta associated 8)
- PRTN3 (proteinase 3)
- PTCH1 (patched 1)
- RGS1 (regulator of G protein signaling 1)
- SCGB1A1 (secretoglobin family 1A member 1)
- SESN1 (sestrin 1)
- SIRT3 (sirtuin 3)
- SLC26A2 (solute carrier family 26 member 2)
- SLC2A10 (solute carrier family 2 member 10)
- SLC44A4 (solute carrier family 44 member 4)
- SRGN (serglycin)
- TACC2 (transforming acidic coiled-coil containing protein 2)
- TUBA1A (tubulin alpha 1a)
- WDTC1 (WD and tetratricopeptide repeats 1)
- WFDC2 (WAP four-disulfide core domain 2)
- WIPI1 (WD repeat domain, phosphoinositide interacting 1)
- YPEL5 (yippee like 5)

Down-regulated or lower (42):
- AKR1B10 (aldo-keto reductase family 1 member B10)
- ANXA1 (annexin A1)
- AREG (amphiregulin)
- CALB1 (calbindin 1)
- CD59 (CD59 molecule (CD59 blood group))
- CEMIP (cell migration inducing hyaluronidase 1)
- CTNND1 (catenin delta 1)
- CXCL12 (C-X-C motif chemokine ligand 12)
- CYP1B1 (cytochrome P450 family 1 subfamily B member 1)
- DKK1 (dickkopf Wnt signaling pathway inhibitor 1)
- DPT (dermatopontin)
- EFEMP1 (EGF-like fibulin extracellular matrix protein 1)
- EREG (epiregulin)
- FABP4 (fatty acid binding protein 4)
- FABP5 (fatty acid binding protein 5)
- FABP7 (fatty acid binding protein 7)
- FGFBP1 (fibroblast growth factor binding protein 1)
- FST (follistatin)
- GLIPR1 (GLI pathogenesis related 1)
- IFRD2 (interferon related developmental regulator 2)
- JPT2 (Jupiter microtubule associated homolog 2)
- KRT14 (keratin 14)
- KRT6B (keratin 6B)
- KRT7 (keratin 7)
- LEPR (leptin receptor)
- LGALS3 (galectin 3)
- LPAR6 (lysophosphatidic acid receptor 6)
- MS4A1 (membrane spanning 4-domains A1)
- PDLIM1 (PDZ and LIM domain 1)
- PPAT (phosphoribosyl pyrophosphate amidotransferase)
- RASA1 (RAS p21 protein activator 1)
- S100A10 (S100 calcium binding protein A10)
- SERPINB5 (serpin family B member 5)
- SERPINE2 (serpin family E member 2)
- SKIC8 (SKI8 subunit of superkiller complex)
- SRM (spermidine synthase)
- STK17A (serine/threonine kinase 17a)
- TLR4 (toll like receptor 4)
- TM4SF1 (transmembrane 4 L six family member 1)
- TNFRSF12A (TNF receptor superfamily member 12A)
- UBE2E3 (ubiquitin conjugating enzyme E2 E3)
- USP7 (ubiquitin specific peptidase 7)

Gene set: LJP009 HT29 24H-ZM-447439-10
